# MRPS7

Organism: Homo sapiens
Source: CM4AI KOLF21J CRISPRi Gene Perturbation Atlas, Harmonizome

Up-regulated genes (277):
RPS11, RPL12, TEX53, LYL1, RPL9, CRYGN, CHIT1, TOMM7, ARHGDIB, TMPRSS15, SLC17A6, NME2, MYL1, CXorf49C, FRMPD4, SLC6A15, ERAP2, ADTRP, RPL6, ACSM1, NBEA, SLC14A1, S100Z, PSORS1C2, RHOXF2B,
RPS9, CUTA, SLC25A6, TPTE, ZFAND4, GFAP, SAMD12, POLR3G, YIPF4, DLK1, PABPC4L, TEKTIP1, RACK1, KLHL38, RPS17, RPL18A, RPS28, PLA2G4B, TTLL13, VSX1, MRI1, TMED4, SLC25A45, RPS20, CCNB2,
FTL, SLC28A2, SYT15, RAX, SPDYE6, NOG, PAG1, C4orf46, PUM1, RPLP0, NUTM2A, RBX1, SRGN, SERPINA11, C7, MUC1, TRIM42, TSPAN19, ABCA10, CDR2, RPL24, TLR7, PRB2, CHAT, RPL23,
FER1L5, FGF4, RPS29, IL12A, AMOT, PRPF18, CFAP107, SPAM1, MS4A13, NMUR1, SLX1A, MATR3, SPMIP3, RPS3, RPS2, CBX8, RPS18, EIF1, PCDHAC2, FNDC9, CLXN, EGFLAM, FOXR2, ROBO1, GOLT1A,
MAPK8IP2, DUSP11, MFAP4, RPL22, P2RX1, MYSM1, MAPRE3, NWD1, YARS1, WNT11, RPS15A, ADAMTSL2, TNFSF15, CPED1, BROX, DHPS, GLYATL1, DNAAF3, LY6H, HAX1, DNAI7, RPS7, RALYL, TRAF3IP3, PAWR,
SLC5A7, RHOJ, TRAPPC3, TLE2, RPS3A, CENPA, OVCH1, BLVRB, CHRDL2, PTGR3, VEGFD, RPS6, SLC12A8, PFDN5, ARHGAP40, CIMIP6, HIC1, TSPAN17, RPL37, SLC17A9, RPL30, NOL7, CALHM5, RPL10A, ZNF503,
SEC14L3, TNFRSF14, AANAT, RORC, PNLIPRP1, SRP68, RPS16, DNAH8, CNTF, ANKRD61, RSPH4A, TMSB4X, SERINC2, REC114, KIF19, COL19A1, CMTM5, ABHD8, SLC3A2, ARHGEF15, RPL3, FRAS1, BTK, GYPB, MUCL1,
OIT3, FAM135B, UBE2NL, RMC1, DRC5, RGS21, VDAC2, HSD11B1, RPL13, ZPLD1, HNF4A, EDN2, EEF1A1, KPNA7, CIMAP2, DPPA3, FGF16, POF1B, IL1A, RPL28, HKDC1, SNTG2, RGS19, MS4A15, SMIM5,
SLC17A3, FCER1G, SLC6A20, NR2F1, SMIM18, C1orf202, RNF123, NACA2, RPL13A, GPR135, RPS14, EEF2, YWHAQ, COXFA4, DYDC1, DAPL1, SDR9C7, BATF2, DUSP29, AGTR1, IPO7, ENO1, GAS2L2, RPL7A, SPATS1,
CCDC22, SLC10A1, C10orf53, RPS19, RPS12, RHOQ, RPL15, ALDH8A1, ESYT2, LEP, LMX1A, S100A14, RPS23, STOM, PGM5, GDNF, SUCLA2, THRSP, SNX32, PARP12, HCRTR2, PCDHGB5, SLC5A4, STN1, ADGRE3,
TMC2, RBFOX1, RSPH10B2, GNRHR, HBA1, MOGAT1, MACROD2, CFP, PRDX4, FCRL5, ADGRE5, ZNF829, XPO1, RPA4, HBA2, VIM, RFC3, RPL41, CALR3, CLK4, RPL7, MMP13, RPL37A, GSTM5, PSMA8,
ACOT1, MRGBP
